Set: Promoter-Proximal R-Loops Regulators Pluripotency GSE67583 1
Species: Mus musculus
Database: Enrichr library RNAseq Automatic GEO Signatures Mouse
Study: GSE67583
Set type: genes differentially expressed between conditions of a GEO RNA-seq study

Up-regulated or higher (250):
1110065P20Rik, 1700018M17Rik, 1810049J17Rik, 2310011J03Rik, 3110021N24RIK, 4931440P22Rik, 4933408J17Rik, Abhd17a, Actb-ps1, Actn2, Adnp, AI837181, AI846148, Akr7a5, Akt1s1, Alad, Ambra1, Anapc11, Ankrd54, Ap2s1, Apba3, Arl2, Armc5, Armc7, Arpc4,
Atp5f1d, AY074887, B3galt4, B430218F22Rik, B430305J03Rik, B930094E09Rik, Bbc3, BC049715, Bnip1, Borcs6, C1qtnf4, Card19, Castor1, Ccdc28b, Cdipt, Cdkn2d, Cebpd, Cenpb, Chchd5, Ciao2b, Cited4, Clec2l, Cln3, Clta, Coa3,
Cog1, Cox4i2, Cox8a, Cyb561d2, Dad1, Dctn5, Dlx6, Dnal4, Dpm2, Drap1, Dxo, Dynlt1a, Elof1, Elp5, Ephx3, Erg28, Erp29, Ess2, Erf, Ethe1, Faap20, Fam117a, Fam229b, Fis1, Fxyd5,
Gale, Gde1, GM10038, Gm10254, Gm10327, Gm10420, Gm10518, Gm10563, Gm10638, Gm10653, Gm12168, Gm12411, Gm12969, Gm13047, Gm13340, Gm13666, Gm13841, Gm14741, Gm14914, Gm15604, Gm15807, Gm16061, Gm17068, Gm17324, GM17349,
Gm20472, Gm21988, Gm2541, Gm26558, Gm29164, Gm3695, Gm3809, Gm43442, Gm4750, Gm5177, Gm5270, Gm5523, Gm6807, Gm6899, Gm7008, Gm7416, Gm7935, Gm7985, Gm8194, Gm8210, Gm8602, Gm8864, Gm9061, Gm9320, Gpaa1,
Gpr180, Grid2ip, H2ac12, H2ac5-ps, H2bc11, H2bc9, H3c15, H3c2, H4c11, H4c16, H4c4, Hgs, Hmox1, Hoxc9, Ifi203, Ino80b, Insyn1, Irf2bp1, Jag2, Kctd17, Kdg4, Krtcap2, Lhx9, Lman2, Map1lc3a,
Map2k2, Med29, Metrn, Mier2, Mlph, Mnt, Mocs3, Mro, Mroh8, Mrpl52, Mrpl54, Msrb1, Mtch1, Mzf1, Ncbp2as2, Ndufb2, Nr1h2, Nr1h3, Nrtn, Nudt22, Obscn, Or52a24, Otub1, Pcsk1n, Pex14,
Pex39, Pgls, Phlda2, Plekhj1, Pou3f3, Pqbp1, Prcc, Prr7, Psmf1, R3hcc1, Rab1b, Rab8a, Rbm42, Rce1, Rhox8, Rnaseh1, Rnaset2a, Rnf126, Rnf25, Romo1, RP23-182C11.3, RP23-221P20.2, Rph3a, Rps12-ps5, Rps2-ps6,
Rpsa-ps12, Rtf2, Runx2, Scand1, Sec11a, Selenok, Selplg, Sertad1, Sf3b5, Sgta, Slc35a4, Slc61a1, Slc66a1, Slc6a5, Smdt1, Smg9, Snapc2, Snx15, Stub1, Sys1, Tceal3, Tcf3, Teddm2, Thap11, Thap4,
Thrb, Tigit, Timm22, Tmem109, Tmem120a, Tmem151b, Tmem158, Tmem205, Tmem259, Trappc5, Trim47, Trir, Tsen34, Tsr3, Tymp, Uck1, Unc119, Vcf1, Vps72, Vrk3, Zc3h3, Zdhhc12, Zfp335, Zfp691, Zfpl1

Down-regulated or lower (249):
Gm1818, Zbtb26, Pnisr, Tsga10, B230307C23Rik, Tgs1, Gm8276, Cplane1, Capza1-ps1, Aspm, Idh1, Prpf39, Mier1, Gm9022, AU041133, Rasa1, Mboat2, Tmem168, Vps54, Vps13a, mt-Co1, Gm10033, Zfp329, Nipbl, Usp32,
Rmnd5a, Pum2, 5730507C01Rik, Cul3, Cecr2, Snx14, Fam13c, Lrrcc1, Zfp799, Zfp442, Slc35a3, Ssb, Gm8824, Eif5b, Cspp1, Tmem161b, Uxs1, Dcaf17, Zbed6, Zfp976, Ptges3-ps, Hycc2, Fggy, Vps13c, Pcmtd1,
Rbm26, Tbc1d32, Cntrl, Map2, Gnpda2, Zfp451, Lig4, Copb1, Rnf139, Kif14, Ctps2, Tpt1-ps3, Cep290, Wdr44, Cdadc1, Zfp945, Zmym5, Ireb2, Slc35d2, Malt1, Nsa2, Neb, Pcca, B3galnt2, Rps23-ps2,
Far1, Psme4, Srpk2, Pitpnc1, Ptp4a1, Ywhaq-ps3, Ap3m1, Gm18537, Ccdc47, Rmdn2, Rprd1a, Tmeff1, Dmtf1, Ubr1, Nrdc, Rev3l, Tmem154, Cdhr1, Gm7889, Gtf3c3, 2700049A03Rik, Gm7765, Mturn, Naa15, Fyttd1,
Pi4k2a, Thoc2, Sanbr, Myo9a, Shld2, Acsl6, Arfip1, Srp54a, Zfp772, Plcb4, Cnot1, Gm21985, Fmr1, Sf3b1, RP23-325D10.3, Atp11b, Spcs3, Nek1, Gpbp1, Gm21769, Slc6a1, Ptpn6, Zfp942, Mis18bp1, Birc2,
Ppp1cb, Ppp1ccb, Vamp7, Zfp946, Hsd17b4, Eml5, Vps4b, Gm8825, R3hdm1, Gm45213, Gm13135, Gm28635, Gm4294, Tbc1d31, Atr, Zscan4e, Zfp81, Rab39a, Mybl1, Rab25, Scai, Kansl2-ps, Ubr3, Nudt12, Cd2ap,
Ctdspl2, 1810024B03Rik, Osr1, Zfp62, Rps8-ps1, Poglut2, Chordc1, Zfp960, Atp8a1, Fnbp1l, Gm45062, Rnpc3, Thnsl1, Kifap3, Ppp1r2-ps2, Ccdc138, Alg6, Ddx3y, Ap2m1-ps, Npepps, Gm3373, Ftl1-ps2, Gm9013, Cdc73, Gm20716,
Gm10123, Hsp90b1, Ppig, Stxbp3, Slfn10, Cenpe, Zfp292, Atrx, Atp13a3, Ergic2, Rnf2, Esco1, Pot1a, Bltp3b, Ddx50, Zfp935, Clk1, Trpm7, Nemf, Gm29394, Mfsd8, Uso1, Gm14288, Arhgap5, Fam76b,
Bbs2, Pdcd5-ps, Fbxl5, Npat, Gm9341, Kif2a, Snhg11, Tmx3, Rictor, Blm, Cenpq, Ccdc18, Dnm1l, Gm17709, Togaram1, Gm14388, Gm13140, Atp2c1, Zfp934, Washc4, Vkorc1l1, E030024N20Rik, Rbm12b2, Ric3, Gls,
Kbtbd3, Gm6055, Hibch, Mccc1, Xrn1, Gm9843, Cyp39a1, Gm4204, Ddx6, Ankrd28, Lrch2, Eif2s3y, Ercc6l2, Rps6ka5, Mctp2, Cnot7, Zfp317, Mios, Orc4, Zfp763, RP23-457I3.2, Zfp617, Gm10233, Tax1bp1
